Abiraterone acetate_SK-MEL-2
Homo sapiens, Harmonizome dataset Tahoe Therapeutics Tahoe 100M Perturbation Atlas

Abiraterone acetate perturbation in SK-MEL-2 cell line (Tahoe Therapeutics)

Set type: drug perturbation
Association: gene-drug perturbation associations by differential expression of gene following drug perturbation
Measurement: gene expression by RNA-seq

Increased expression (100):
FN1, GBE1, IL1RAPL1, LOC112694756, LINGO2, PRELID2, CENPF, PLEC, TRIO, DCBLD2, MSN, FLNA, SRRM2, HIVEP2, PTPN12, RPL3, KTN1, NAV2, ZNF697, EIF4H, MT2A, DNAJB6, FNIP1, KDM4C, CAMTA1,
CLIP4, DENND1A, FHIT, AKT3, LUC7L2, AFDN, BRAF, DIAPH3, PRRC2A, RASAL2, KPNA4, ZCCHC7, RFX3, TENM1, DDX5, PSME4, NGLY1, ATP13A3, PTPN1, SND1, CHD1, BIRC6, ZDHHC17, PPP2R3A, EP300,
MAPK8, GOLGA4, PUM3, GALNT18, CSNK1E, MMAB, ZFYVE16, AGO2, NDUFA10, ANKIB1, CARD16, MED13, HDLBP, GLS2, EXOC4, SUCO, COA1, UPF2, ZNF644, SMC5, FAM219A, HLA-C, TNKS, XPNPEP3, RCOR1,
RBM26, METTL15, FTH1, FAF2, MNAT1, HERC4, KLHL29, TFDP2, MTMR1, PRRC2B, FBXW7, OSBPL10, UBE2G2, MEGF6, SLC30A7, ATRN, HERPUD2, PNN, RTN4, YEATS2, SP3, PYGB, SERGEF, ARID1A, CNOT6

Decreased expression (100):
GAPDH SERPINE2 PTMA SERPINA3 NLGN1 SPARC ENO1 SQSTM1 VIM PKM IFI6 FRMD4A NRG3 PGK1 FTL PFKFB4 SFTPA2 TPT1 NAP1L1 B2M RPS3 HSP90AA1 RPL35A PMEL TMSB10
NAMPT CCND1 HLA-E IER3 RPS24 IFI16 HLA-B TAX1BP1 STAT1 HSP90B1 HSPA5 YWHAB ST13 TMTC2 CTNNB1 IGF1R IMMP2L SP100 EIF2AK2 RPL31 RPS23 PARP14 IFIH1 RPLP2 RPL38
RNF213 LITAF RPS8 PRAME KDM3A RPL11 UBC CTSD HNRNPU ENO2 HSPD1 RPL19 KMT2E ZMYND8 RPS25 NUCKS1 CALM2 CANX RPS29 BMPR2 ERC2 TM4SF1 IFIT3 RPS14 CTSB
LSAMP DNAJA1 RAB7A RPS13 HNRNPA2B1 FUS NEDD4L IFITM3 ANKHD1 CCDC47 RPL28 RHOBTB3 HNRNPH1 POLR2F ITPR2 HSPA9 MORF4L2 RPL37A PTP4A2 RPLP1 APOD CHST11 NDRG1 GNAS RPS15
